Gene list: Mef2D Photoreceptor Competition Tissue-Specific GSE61389 2
Species: Mus musculus
Database: Enrichr library RNAseq Automatic GEO Signatures Mouse
Study: GSE61389
Set type: genes differentially expressed between conditions of a GEO RNA-seq study

Up-regulated or higher (250):
Nsmaf, Arhgef28, Gnb2, Ahcyl2, Zfp608, Tcf24, St7, Abca1, Smim14, Lin28a, Igsf21, Camk2b, Kcnab1, Spsb1, Six6, St3gal3, Sema6d, Mrpl19, Amdhd1, Satb2, AC087559.1, Fmo2, Pyroxd2, Nr3c1, Dusp26,
Tmem176b, Gm2427, Lxn, Cdh20, Gmppa, Galnt14, Dgkq, Gng10, Tekt4, Plod2, Plec, Actrt3, Ncor2, Slc9a9, Tnnc2, Klf7, Xkr7, D430019H16Rik, Dhx32, Arrdc4, Rnf19b, Junb, Harbi1, Trpc3, Cpne7,
Pik3ip1, Eif4e3, Samd7, Rgl3, Cerk, Ppp4r4, Ece1, Rell1, Pdzrn4, H6pd, Egr2, Nab2, Klf3, Fignl2, Xk, Unc119b, Frmd6, Chrnb4, Gm3573, Sgce, Pnliprp1, Mbp, Ttyh2, Mapt, Chrdl1,
Pttg1, Arhgap31, Tle1, Gje1, Acbd6, Trio, Mcc, Mboat1, Unc80, Gm15459, Cngb3, Ccdc136, Bcl7a, Gm7341, Moxd1, Arg1, Sema5b, Rnf144a, Klhl33, Gm7696, Zdhhc14, Thtpa, Lgr5, P3h3, Lrrc31,
Irf5, B3gnt2, Slc41a3, Cacna1h, Prex1, A930009A15Rik, Eya1, L2hgdh, Serping1, Ebpl, Wnt9a, Zfand3, Rnaset2b, Dusp16, Tpsg1, Cplx2, Fat3, Rorc, Hs6st3, Klhl1, Nhlh1, Sox3, Crybg3, Simc1, Smim20,
GM28048, Zfp646, Gm29718, Cyyr1, Uck2, Kcnj6, Tspan15, Pnpla7, Phf11c, Dst, Cad, Gm12513, Rassf3, Cenpv, Neo1, Btnl7-ps, Lman1l, Fbxo16, Mycn, Apoc1, Rtl8c, Suclg2, Map6, Gas6, Ldb1,
Tafa3, Inppl1, Tcf21, Disp3, Disp1, Nfkbia, Jam3, Xkr4, Rasa3, Srrm4, Nfkb1, Gpr137b, Maf, Rtl5, Wwc1, Ptbp3, A930018M24Rik, Smpdl3a, Atp8b2, Rasa4, Echdc3, RP23-179K7.3, Numbl, Adrb1, 4933415A04Rik,
Zfp264, Plpp5, Vamp4, Bloc1s2-ps, Snx9, Crat, Arl5b, Tecta, Gpr162, Zfp668, Gsdme, Jun, Btg2, Otx2, Inka2, Ddhd2, Cltb, Rxrg, Dusp23, Socs2, Rcor2, Cckbr, Cxxc5, Cracd, Pank1,
Tmem144, Tbrg1, Mast4, Pde7b, Tspan9, Grip1, Tmod1, Foxred2, Ptgfrn, Tmem229a, Shisal1, Fabp7, Frem1, Krt73, Lrrc4, Ipo4, Gulo, Rtn4rl1, Ttl, Ttc9c, Plekhh3, Ccnjl, Slc49a4, Gabrr3, Ppm1j,
Plxna3, Sel1l3, Gm15483, Myocd, Togaram2, Col16a1, Artn, Lrtm2, Obox6, Aldh3a2, Asic4, Dolpp1, Foxo6, Fzd3, Gngt2, Slc43a1, Bmp2k, Fmnl2, Insm2, C2cd4b, Smoc2, Atg16l2, Plekha2, Nipal1, Lrrc10b

Down-regulated or lower (250):
Bmp15, Drc2, Gckr, Arl4d, Fam161a, Cfap263, Lgalsl, Tube1, Drd4, Lrat, Hspa1b, Capstert, Peli3, Stk17b, Rp1l1, Acadvl, Pacsin2, Mgarp, Hspa1a, Plekha8, Ric8b, Dhh, BB114814, BC022687, Ankrd33,
Plekhg3, Tyrp1, Tbc1d14, Agpat5, Rho, Kank1, Glp2r, Gm7546, Fzd10, Dnai4, Ckmt1, Unc13b, Hypk, Usp33, Tdrd7, Opn1sw, Guca1a, Thoc5, Ier3, Ptpru, Scube3, Pfkfb2, Kifc1, Rtbdn, Tnip2,
Alpl, Akap1, Usp6nl, Tmem266, Cfap251, Synpo2, Ptges2, Heatr5a, Arhgap10, Mob3c, Slco4a1, Slc25a10, Eps8l1, Rabgef1, Susd3, Pnpla3, Hk2, Styx-ps, Vps37a, Diaph3, Nrtn, Gpr152, Rs1, Ppef2, Cpm,
Cfap206, Pde6g, Ldha, Exoc3l, Pde6b, Trip10, Zfp78, Hcls1, Crb1, Tbc1d24, Bbs9, Spef2, Rcvrn, Top1mt, Rgs20, Arg2, Meak7, Psd2, Gramd2a, C030048H21Rik, Pde6c, Suv39h2, Ppp1r42, Skida1, Pih1d2,
Nme5, Tnnt1, Daglb, Mreg, Qars1, Snta1, Nxnl1, Ccn4, Epb41l5, Gm19125, Rom1, Ano2, Llgl2, Saxo6, Drc10, Plpp2, RP23-220F20.2, Sfxn2, Lca5, Rhpn1, Npl, Ppp2r2b, Asl, Rad54b, Wdr27,
Pank4, Cplx4, Ipmk, Trim36, Gngt1, Fance, Kcnv2, Tigar, Nrl, Lcn2, Arhgef2, Hmgn1, Slc24a1, Atp7b, Impdh1, Dnai2, Serinc4, Rpusd3, Tnfsfm13, Bbs5, Lmln, Tecrl, Wwtr1, Pierce2, 1700028K03Rik, Rpl9-ps7,
Frmpd2, Pmm1, Prcd, Rapgef5, Kif9, Dnah9, Ppm1n, Gm37240, Pmel, Abcc1, Zscan29, Plekhh2, Clmb, Gm18190, Aqp1, Mmd, Nlrx1, Cpt1a, Wnt9b, Pla2r1, Ptpn21, Glmn, Cltrn, Gpnmb, Gucy2f,
Rasl11a, Uckl1, Lrrc2, Lhfpl3, Ccdc126, Txndc5, Ubxn11, Nim1k, Fscn2, Srp54b, Zan, Il9r, Cngb1, Trib3, Icmt, Pde6a, Katnal2, Asrgl1, Vmn2r29, Klhl41, Mpp4, Cc2d2a, Glt28d2, Col5a3, Ddhd1,
Sec14l2, Ccdc180, Zdhhc6, Trafd1, Slc25a25, Unc119, Kif2a, Kif22, Htra1, Mrpl49, Sntb2, Spg7, Tbc1d8, Tph1, Nadk2, Nxnl2, Pdzph1, Herc3, Fabp12, Lbhd1, Slc17a4, Stom, Ahr, Tmem26, Flcn,
Cyb5r1, Dpcd, Vtn, Plekhf2, Camsap1, Oat, Ppara, Gpsm2, Ccdc187, Cfap70, Ttc21a, Gldc, Ift43, Snx10, Svil, Cutal, Rgs9bp, GM29236, Dpf3, Mns1, Pierce1, Myrip, Chst3, Abhd14a
